Organism: Mus musculus
Source: Enrichr library Gene Perturbations from GEO
Set type: genes differentially expressed after knockdown, knockout, mutation or overexpression of the named gene
Resource: http://www.ncbi.nlm.nih.gov/geo/

Up-regulated or higher (303):
Rtn1, Nfyc, Sdhaf4, Jkamp, HIST1H2AP, Ssr2, Cox17, Man2a1, Rxrg, Pld3, Cmas, Aplp1, Dusp26, Pou1f1, Ly6h, Gdap1, Tubb4b, Npm1, Ddx25, Sumo1, Krt90, Vps28, Pja2, Glrx5, Klhdc10,
Macroh2a1, H2ac12, Grcc10, Hsp90b1, Rps26, Chd5, Ndufs6, Supt6, Slc25a5, Tmx4, Timm8b, Nudt11, Ap1ar, Mis18a, D030056L22Rik, Retreg1, Rab27a, Camk2n1, Chchd1, Tshb, Agap1, Gng10, Ndufv3, Bscl2, Bag1,
Prelid3b, Psmc2, Cldn11, Slc2a13, Vstm2l, Stmn1, Svop, Supt4b, Tmsb4x, Rps3, Nme3, Psmc3ip, Ckmt1, Tmed10, Anxa5, Bex2, Sult4a1, Socs2, Dgkk, Rpn2, Gata2, Dctn3, Chgb, Myt1, Wbp2,
Nicol1, Prnp, Rims3, Dbp, Scg2, Pdia3, Erc2, Tspan2, Rab3a, Sptssa, Tle4, Ss18l2, Cga, Igsf1, Hdc, Uqcc2, Mtch1, Ror2, Sorl1, Uqcrb, Cbfb, Usp33, Ssr4, Tmem50a, Cenpa,
Mien1, Tceal9, Mrps6, Ddx39b, Gabarap, Ap3b2, Gh, Zfhx2, Copb2, Cct8, Ubb, Tab3, Nnat, Rangap1, Ndufa8, Edf1, Dner, Elapor1, Armcx2, Atp1b1, H2bc4, Arl1, Bhlhb9, Sesn1, Cartpt,
Slc66a2, Slc25a33, Ndufa1, Gnptg, Krtcap2, Ctsb, Rpl37a, Celsr3, Ghrhr, Erp29, Selenok, Syt4, Syt11, Srp14, Gnrhr, Armcx3, Ostc, Stxbp1, Ubl3, Atp2a1, Ccnd1, Arhgap44, Scg3, Gprin1, N4bp2l1,
H2ac10, Ccnd2, Tmem59, Pfdn2, Abhd16a, Tpst1, Xist, Aatk, Minar2, Bbs4, Hacd3, Pnpla2, Cish, Nr2f1, Nptn, Golm1, Rap1gap2, Atp6v1e1, Klhl7, Prc1, H2ac22, Rps7, Arl8a, Rbp4, Rpl36al,
Gap43, Erh, Vamp4, Ppp3r1, Ppa1, Cyb561, Trappc2l, Resp18, Nalf1, Bex3, Nme1, Eif4e3, Cntn1, Ahi1, Htatsf1, Med28, Neurl1a, Ndufs4, Sumo2, Tgm2, Fmo1, Hcfc1, Sod2, Prkcz, Atp5f1c,
Syp, Timm17a, Ndufs7, Rpl41, Gnas, Cst3, H2ac15, Slc25a3, Prkacb, Nap1l4, Fxyd6, Itm2b, Chga, Plcl2, Flywch2, Sgk1, Morf4l2, Rps20, Dnajb9, Slc35b1, Gprasp1, Pcsk1n, Uchl1, Tax1bp1, Tuba1b,
Fam131a, Cox6a1, Sec22b, Atp6v1b2, Psat1, H2ac7, Mapk8ip2, Cibar2, Snrpn, Rbx1, Dad1, Atp5f1a, Cox6c, Atp5mc1, Uqcr11, Vbp1, Calm3, Atp6v0b, Ccpg1, Nap1l5, Ppm1e, Fah, Ebpl, Slc6a6, Mrpl53,
Fads1, Lrrc24, H19, Sv2a, Tmie, Fth1, Cggbp1, Enpp2, Neurod4, Nudt10, Pla2g12a, Dnajc6, Nop58, H1f2, Klf9, Ubc, Sytl4, Whrn, Atp6v1d, Pim3, Ptma, Dbpht2, Ffar4, Cacna1h, Thyn1,
Stx1a, Pomc, Foxq1, Trib2, Sec13, Magee1, Kif5c, Rap1b, Tmem130, Cadps, Scg5, Chchd10, Acot13, Ift20, Gnb2, Lrp11, Tango2, Ubxn1, Arfgef3, H2ac20, Mrps18c, Mapk8ip1, Ppp1r11, Rogdi, Gja1,
Serinc1, Paip2, Psmb4

Down-regulated or lower (297):
Abhd14b Acadm Acot7 Actc1 Adipor1 Agrn Akr1a1 Alad Aldh2 Aldoc Amfr Ankmy2 Anxa2 Aplp2 Arf1 Arglu1 Arhgef19 Arl6ip1 Armh4 Atp5f1b Atp5mc3 Atxn2 Axl B3gat1 Bag3
Bdh2 Bnip3l Cadps2 Calml4 Cdkn1c Cdv3 Cenpb Cers2 Chrnb1 Ckb Cldn4 Cldn6 Col4a1 Col4a2 Cox14 Cox5b Cox8a Crip2 Crym Csrp2 Cstb Ctnna1 Ctnnal1 Ctnnb1 Cul7
Cyb5a Cyb5b Dbx1 Dctn6 Ddit4l Dennd2b Dlk1 Dmrta2 Dtx3 Dync1i2 Dynlt2b Ech1 Ednrb Eef1g Eml4 Emp1 Endod1 Eno1 Entpd4 Epb41l3 Esrp1 Ets2 Ext1 Ezr F2r
Fam114a2 Fau Fcgrt Fkbp4 Fkbp8 Flrt3 Fnbp1l Fntb Gab1 Gadd45g Gak Gapdh Garnl3 Glo1 Gm5796 Gnai2 Gpc1 Gpx1 Grb10 Grhl2 Gspt1 Gsta4 Hey1 Higd2a Hint2
Hmgn3 Hnrnpl Hsd17b10 Hsd17b4 Hsd17b8 Hsp90ab1 Hspa8 Hyal2 Ifitm2 Igf2 Igfbp5 Igfbp7 Igsf9 Il11ra1 Impdh2 Insm1 Bri3 Itprid2 Kdm3a Klf5 Lamc1 Lamp2 Ldb1 Ldha Lgals3
Lmo4 Lrig3 Lsm4 Ltbp3 Maf1 Maged1 Maged2 Manbal Marcks Mfap2 Mgp Midn Mif Mmp14 Mrpl33 Msc Msx1 Mt1 Psap Mtcl1 Mycl Myh9 Myl1 Myl6 Nck2
Ndrg1 Ndufa13 Ndufa6 Nedd8 Nfatc4 Nfib Nfix Nherf1 Nisch Npm3-ps1 Nras Nrcam Nrep Ntan1 Nuak2 Nxn Ogt Ost4 Parm1 Parva Pcbp2 Pde1b Pdgfa Pdlim3 Pdpn
Peg3 Pfkl Phactr4 Pigx Pik3r1 Pkm Plch2 Plekhb1 Polr2f Pop4 Ppic Ppp1r1a Ppp1r3c Ppp1r9a Ppp2ca Prdx1 Proser1 Prr15 Pskh1 Psmb3 Ptprd Pttg1ip Pycr2 Qars1 Rab15
Rab8b Rbms2 Reep1 Reln Rgma Rnaset2b Rnf44 Rnpepl1 Robo1 Rpl10 Rpl12 Rpl18 Rpl22 Rpl23a Rpl27 Rpl29 Rpl3 Rpl34 Rpl35 Rpl35a Rpl36a Rpl37 Rpl39 Rpl9 Rplp1
Rps10 Rps12 Rps13 Rps14 Rps15 Rps16 Rps19 Rps2 Rps21 Rps27 Rps4x Rps6 Rps9 Rtraf S100a8 Sacm1l Sall2 Sdk1 Selenow Sema4b Septin2 Siva1 Six1 Slc20a2 Slc27a2
Slc2a1 Slc40a1 Slc5a7 Sln Smarca1 Snn Sparc Specc1l St6gal1 Stfa1 Stt3b Styx Sulf1 Tcf4 Tcf7l1 Tead2 Tenm4 Thsd7b Timp2 Tmbim6 Tmem223 Tmem256 Tmem68 Tmem9 Tnnt1
Tpbg Tpm1 Trim28 Trim8 Triobp Tubb2b Txnip Ubap2 Uqcr10 Uqcrc2 Use1 Vat1l Vcl Wbp1l Zfas1 Zfp362 Zfp36l1 Zfp46 Zfp608 Zfyve21 Zmat4 Zyx

Gene set: Insm1 KO mouse GSE46139 sample 2298
Study: GSE46139
